# MRGPRF knockdown 96h HA1E

Organism: Homo sapiens
Source: Enrichr library L1000 Kinase and GPCR Perturbations
Set type: genes differentially expressed after knockdown, knockout, mutation or overexpression of the named gene
Resource: https://clue.io/

Up-regulated or higher (300):
SLC1A4 DEFA6 EFNB1 KIF2A MRM2 RBBP9 PWAR5 OR1A2 SPIDR OTUD4 ISG20L2 KIF16B LINC00342 CCL22 WSB2 USP34 C2orf68 RBM19 TNFRSF4 ZSCAN9 GCKR NDOR1 PPP1R13L NOL6 ERBB3
RPS23 GATAD2A INSL5 ZNF335 MMRN2 DDIT4 HSPA1A NINJ2 LOC92249 PDS5B RALBP1 TOX4 GPR132 CAPN15 RNF17 PANK3 MS4A12 TNNI3K APLP2 SOS2 FEZ2 USPL1 LRRC32 CHRNA1 MMP26
MS4A5 AFF2 CLDN11 NR2F6 INSR GRIP1 DDO C12orf43 NR2E1 NEURL1 RPP40 ID2 RNF19A LMX1B FLJ20712 CES1 USP3 SYN2 MYO1F TAAR3P IL3RA IGKV1-5 HMGA1 OR10H3 SIN3B
KIN LCN2 PRDM8 GABRB1 UBIAD1 SNIP1 WDHD1 GPR31 MAU2 PDGFRB NLRP3 NPY6RP PIK3C2B HLA-DPA1 SLC7A2 CCZ1 EEF1A1 IFT74 GRM6 RPRD1A STEEP1 MAPK10 PCDHGA10 HERC3 APBA1
RPL7 DDX31 S100A12 FARS2 SLC6A5 CLCN6 N4BP3 FRAS1 NUP93 PCBP1 KNOP1 SYT12 ABCD4 FYCO1 SLC39A9 BICRAL CXCL6 DAB1 H2AC17 ALPK1 TAS2R16 PTPRB PIP5K1C IREB2 KCTD13
TLR2 OR1F2P PDE1C RRP15 ANKRD7 PRPS1L1 DHRS2 TAS2R4 CLN8 CCDC177 SLC8B1 GOLGA6A DHX34 KLHL18 CMA1 TUBB7P IGKV4-1 PRKACG IFNA21 LAMA3 APOBR MAGOH2P EIF3F APC2 STK10
EIF4G2 ODAD2 CSF3 CAMK1G NEO1 DDX4 CCL16 SLCO1A2 ZNF518A GOLIM4 GSK3A OSBPL7 TASL IFT122 ESR1 EDN2 UBE2B UTP14C UCP1 CDC25A SLC24A1 CEACAM4 GBX2 LMBR1L PCDHB13
ATP2A3 WTAP THNSL1 SNRNP70 N4BP2L2-IT2 ZFHX2 NAT9 NSD3 VPS50 HIVEP2 TMEM127 ANGPT4 STXBP5L SGCG IL2RB PCNX1 KCNJ9 HADHB ZBTB6 DIAPH2-AS1 MRPL41 OR7E19P APBB3 INHA N4BP2L2
ARAP2 PRDM10 CREBBP NYX SLC6A7 MED14 MATN1 KLHL26 NLK DGCR6L UBQLN4 ETV3 ADCYAP1R1 HSPA9 MIR622 PRLR HYDIN SAXO6 MMP16 BTN2A3P DUS4L ATP10B ADSS2 C3orf36 CCZ1B
HILPDA AGAP1 DYRK2 HS3ST1 BIN2 GGA3 BCL7A MMP19 PRY FLJ42627 ABO HSD3B2 CNNM4 EMX1 CPSF4 P2RY13 ABRAXAS2 LCN1 CTRL MAPK9 LRRC3 BUD31 EPB41L5 BEST1 MAP2K4
FZD4 GCNT4 PRL STRN PRG3 RAP1GAP WNT1 SAMHD1 KLF3 CDK20 DENND2A WAC WDR55 KRT37 LOC100507619 PBX1 C9ORF38 PFKFB1 IL25 NENF ADORA3 KIF15 LTC4S OR11A1 MAPK7
HES2 HROB PRO2964 TGFB3 HCG9 GADD45A SNRPN SNW1 HAPLN2 AP3B1 MRPL46 PPAN PRPF18 DENND4B RWDD3 COL4A1 CETN1 CSNK1G1 DAP TRIM52 SIRT1 GH1 COQ8A H1-6 EIF2AK3

Down-regulated or lower (300):
SDK2, KCNC2, ATP6AP1, RNF123, AMHR2, HAUS5, LYPLA2, SINHCAF, DBR1, GNGT1, STAT6, TSHR, MAPK8IP3, FBXL15, RINT1, CNTN6, CINP, IGHV5-78, SPRR2C, TMX1, OPRL1, LRRC20, PRKAA2, OR7C1, TEAD4,
METTL25B, SCGB2A1, DGKQ, APTX, CERS2, TMPO, ATP12A, RPLP1, BICC1, PEX11B, BPESC1, SSNA1, C11orf24, PPP1R11, CENPI, PLA2R1, RPS27, RAF1, UNC93A, KATNB1, RECQL5, ACADVL, NTN3, TAGLN2, PIN1P1,
DLX6, NDUFB4, FAM50A, RPL34, RPL23A, CCNF, RPL19, FLJ13224, LYPLA2P1, ABCG4, MUS81, LRFN3, C1GALT1, NUDC, TRAPPC3, ANKH, SLC9D1, TP53AIP1, MMP17, NSL1, RFXAP, C11orf68, ZNF197, SLIT3, PYCR1,
MIA2, RPL41, NEU2, RPL7A, PLA2G3, TULP1, POFUT2, MTMR1, ELP6, RFX1, SLC5A4, ANXA7, OR3A2, KIAA0408, E2F1, COL6A1, SH3TC2, STXBP2, ANAPC5, MAPK11, GRIN2D, FIBP, GP5, C5AR2, HDAC7,
NECTIN1, HTR5A, RPS24, ZNF205, TLCD3A, SRF, SLTM, FARSA, SGCA, ATP1B4, DOK1, PCBP4, CRAT, GABRG3, NACA2, ABCF3, TARBP1, NAALADL1, MORC1, ACTR1A, PAOX, TRAPPC9, DHTKD1, MDFI, LSR,
PPA2, SBF1, CYP2F1, HCG26, ATP5F1E, DNAJB12, TPGS2, CCDC33, MOGAT2, KIAA0040, CNPY2, MXD3, CNTNAP2, LOC646934, C10orf88, RPL13P5, RAC2, RDH8, GPR50, ADCY10, CAPG, MST1L, HMGXB3, SP3, QRICH1,
ANO2, LBR, FKRP, VCL, ATP2B3, HEATR3, NCKIPSD, MLL4, SATB1, PRDM13, DPF2, PCNP, RAPGEF2, SLC19A1, ATMIN, TMEM63A, CFAP410, FOXO1, TLK1, CDCA4, SGCB, WWTR1, SCUBE3, MED25, LAMB4,
NOP14-AS1, EPOR, SPARC, LONP1, AIRE, COX17, ST20, GCNT2, HIF3A, ANKZF1, PROCR, PLD2, SCLY, RECQL4, PFN1, HEXA-AS1, NCDN, COPG2IT1, VPS13B, FGF6, ANO10, BOK, ULK4, ERGIC3, PDLIM7,
SEC22A, MPIG6B, DNAI1, CDKN2D, P2RY10, ASAP3, GDNF, CASKIN2, REEP2, POU3F4, PBX2, RPL30, MRPL23, CD47, VEZT, FILIP1L, POU5F1P4, SFRP1, LRRC23, NCK1, PRKAB1, SH2B1, ULBP2, ERBB2, COPZ1,
ACOT7, ACADS, KERA, NDUFA2, FGFR2, COG4, MAGEB3, KIRREL1, EMCN, THPO, PIK3R4, ACTN4, RBM42, TMEM14B, FKBP8, YPEL5, BCL2L1, RXFP3, RRAGA, IAPP, DRICH1, MRPS31, MSN, GRIN2C, B4GALT7,
CFAP45, JPH2, ITGA5, SHARPIN, SLC6A2, TRAPPC14, PFKL, NXN, LNPEP, POU3F1, SLCO1B1, CYTH3, PZP, NLGN4Y, ADRA1A, PARP1, WAPL, ANKRD55, RAB17, FBXO46, SLC52A2, NRG2, AQP3, MAK16, RHOT2,
TTTY14, MAGEB4, RPS10, MAPKAP1, BCL7B, MOK, TNFRSF12A, ARL4D, TRAV8-3, GNRH2, TRPV2, LOC100507009, ZSCAN12, RPIA, CFL1, ANKRD13C-DT, BORCS8, SLC2A6, LRP10, KRTAP4-7, ZBTB7B, DLGAP2, LY6G6D, MCRS1, KDM5B
